# SARS1

Organism: Homo sapiens
Source: Harmonizome dataset LINCS L1000 CMAP CRISPR Knockout Consensus Signatures
Set type: gene perturbation
Association: gene-gene associations by differential expression of gene A following perturbation of gene B
Measurement: gene expression by L1000 assay

seryl-tRNA synthetase 1 (NCBI Entrez Gene Database, 6301)

Increased expression (250):
ASNS CHAC1 PSAT1 PHGDH PCK2 DDIT4 TRIB3 MAMLD1 ZDHHC6 CXCL9 SLC7A1 TMSB15A RPS6KA2 EIF4EBP1 SHMT2 NIBAN1 CD40 CXCL12 AARS1 ADIRF RPA3 SLC7A11 XBP1 NPY1R GARS1
ATF4 WARS1 PBX1 NTS CRIP2 MARS1 XPOT PSPH IMPA2 NQO2 FBP1 IARS1 SLC1A4 CCNA2 TNS1 SDC1 ALDH2 VEGFA SCNN1A FBLN5 IGFBP5 VCAM1 TBC1D16 BGN HLA-DPA1
EXT1 SH3YL1 ESR1 GOT1 HAX1 PYCR1 SEPTIN10 TBL1X FST DLGAP5 KIF20A TSC22D3 FBXO21 GSTA4 MTHFD2 HMGB2 TEK LUM SLC7A5 PPP1R3C RNASEH2A NPR3 SCD GCA SLC1A5
SARS1 PKP4 ALDH6A1 ISOC1 CENPF STEAP1 SLC3A2 CTH BHMT GSTA1 CBS MOCOS CHRDL1 PODXL STC2 RPS4Y1 ENPP2 CYFIP2 PLPP3 CCNB2 EPRS1 ENPP4 RAD21 HSPA13 HERPUD1
ALDOB EXOSC8 KIF14 SLIT2 PRUNE2 ACP3 CSTA YARS1 MICU2 USP7 GAPDH OLFM4 RARRES2 CEP55 TFF3 C7 DCXR ECHS1 KCNE4 PDGFC LARS1 LTBP1 NUP37 GNAO1 TMT1A
SLC6A8 PRDX2 CPVL ASPM COBLL1 SNX11 ANGEL2 GSTT1 ARG2 GREM1 PSIP1 GCH1 SLC47A1 LOX CDCA4 NFASC CRISP3 NELL2 MYH11 SLC38A2 FSTL1 TMEM47 TFF1 PTGIS H2AZ2
WWC3 KIF11 BIRC5 IDO1 VWF LANCL1 PIP4K2A CEBPG ABLIM1 ALCAM TCEA1 PPP1R1A ROR1 FBXW2 PWP1 TM9SF3 LRIG1 SPINT2 CADPS2 GATA2 CERK MIOS DCAF10 SLC17A3 CIT
ACSL1 CARS1 TARS1 AKR7A3 LYZ COL1A2 BCAT1 PAPSS2 KDM3A KLHDC2 HAPLN1 DEK CHEK2 TPBG TMEM267 RFC2 SRP9 ADCY3 KRCC1 FOXM1 FUT1 MYLK TROAP ATP11B AGR2
ID1 KL ATP2B1 CA9 OIP5 FBXO3 ELN TPCN1 RHOT1 RAMP3 CD46 KIF4A ARMCX2 NSMCE4A MMUT CRIP1 PFKL TM7SF2 NEK2 HNRNPH3 CKS1B PXMP2 ALDH1A2 CLDN10 HADHA
NXN NUDCD3 AQP3 TXNIP INSIG1 CEP15 ATF1 KIF15 NUDT1 SORD PRKD1 EIF2AK2 ADGRL4 WNT5B CDC42BPB GTSE1 CNPY3 ISCU MANSC1 CD2 DHTKD1 DHCR7 CNTN1 SELE DAPK1

Decreased expression (248):
HSPA1A, ISG15, IFI6, IFIT1, MX1, TENT5A, BAMBI, PRAME, GPRC5A, HSPA6, EIF5A, CXCL8, S100A10, IFI44L, CA2, HSPH1, HACD3, MX2, SCPEP1, PTHLH, CX3CR1, AREG, IRF7, GLUL, MT1E,
MAF, IFIT2, HERC6, TM4SF1, POU2AF1, ZIC1, IFI27, CLTB, C3, TGFBI, LGALS3BP, SLC2A5, TNFAIP3, XIC, SLC26A3, MMP9, HSPA2, MT1X, XAF1, ZC3HAV1, DNMT3A, SPR, IFI44, NRIP3, MARCKSL1,
S100A8, BTG2, PLK2, DLK1, PTGER4, ID3, OAS3, HERC5, CDC42, KCTD12, SCD5, DNAJA1, BAG3, SOX9, CLEC2B, EDN3, SLC75A1, FGB, DTNA, PNMA8A, LGALS9, SOX4, TRIM22, SERPINF1, MBOAT7,
OAS1, MMP7, PARP12, NRCAM, RUBCNL, BIK, MAFB, CXCL13, UCP2, GADD45A, CCDC88A, TRAF3IP2, TUBB2A, FYB1, MAP7D1, SYNGR3, PMP2, HSPB1, GEM, LPAR6, RELB, GAS7, NEFM, SIK1, MT1G,
FBXO2, MT1F, PABPC4, IGSF3, DNAJB1, CXCR4, APOL2, CHKB, RHOC, ARL6IP5, MLF1, ZG16, SP110, PDGFA, HMOX1, IFIT3, VAMP1, CD44, FN1, BEX1, SERPINH1, PLEKHB1, IL18, HACD1, ELK3,
INA, NPIPB3, USP3, COLEC12, IL17RB, IRS2, FTH1, LIMK2, LEF1, CRABP1, RNASET2, ZW10, SP100, GNL2, MICAL1, NEFH, TYMS, CAPN2, TAP1, TBX3, RAB4A, IER5, TCIRG1, S100B, ANKRD36,
ELF4, IFIH1, CHP1, GLA, LINC00623, AHSA1, FOXD1, AKAP12, CLPX, RCBTB2, CHORDC1, GSR, BID, IGF2BP3, HLA-DQA1, EGLN1, NCF2, SEMA3C, PON2, CYBB, MYO1B, TPPP3, IL6R, JUN, TNFSF10,
RALA, TTR, RIGI, SPTBN1, EMP1, COL7A1, MT1H, SLC2A6, JMJD6, RGS2, APOD, IL1RN, ST6GALNAC2, PCLAF, IFT25, HSPE1, SFRP4, MYBPC1, BCL3, ZNF512B, RGS19, PON3, COL9A3, TUBB2B, MVP,
RSAD2, IGF2R, BAZ1A, EMP3, RTCA, RNF128, TARBP1, MAGEA3, DNAJC2, ABHD3, GPRC5B, CTSH, NFAT5, ITGAM, AHCYL2, SAMD9, LRP4, IKBKE, JPT1, C3orf52, PTGER2, ADA, SLC2A3, CYP27B1, NINJ1,
MRPL18, CADM1, ZCCHC2, PPIF, QPRT, TCP1, FGF1, FAR2, ATF3, KLHL24, TCL1A, SYCP2, ENAH, LAMC2, BMP2, GNG5, OAS2, PSMB8, SPATS2L, MAGEA12, SPINK1, RPP38, SFTPB

Link: https://ncbi.nlm.nih.gov/gene/6301
